# Reversine

Organism: Homo sapiens
Source: Enrichr library LINCS L1000 Chem Pert Consensus Sigs
Set type: genes differentially expressed after treatment with a drug or compound
Resource: https://maayanlab.cloud/sigcom-lincs/#/Download

Up-regulated or higher (244):
ABCA8, ABCG1, ACAA2, ACKR1, ADH1B, ADH1C, ADIRF, AGR2, AGTR1, AKR1C1, AKR1C2, AKR1C3, AKR7A2, ALDH2, AMIGO2, AMZ2, ANG, ANOS1, APOD, APOL3, AQP8, ARHGEF2, ATP5MC2, ATP8A1, ATP8B1,
BPTF, BTG1, C1QA, C1QB, C4BPA, CA12, CA4, CACNA2D2, CASD1, CCL19, CCNG2, CCNI, CDH1, CDK19, CDKN1B, CEACAM6, CEACAM7, CELF2, CFD, CHP2, CHRDL1, CLCA1, CLDN3, CLDN5, CLEC3B,
CP, CRIP1, CRK, CRYBG1, CTSS, CX3CL1, CXCL14, CXCL9, CYB561, CYP4B1, DCLK1, DCPH1, DDIT4, DDX60, DEPP1, DHX40, DMAC2L, DNAJB6, DNAJC12, DNASE1L3, EEF1D, EFNA1, EIF3F, EMP2, EPS8,
ERBB2, ERBB4, ESR1, FAR2, FAXDC2, FBXW4, FCGBP, FMO2, FOXO4, FTO, GABRP, GAS6, GGT5, GIMAP5, GNLY, GPM6B, GPX2, GRINA, GSE1, HBP1, HEATR1, HIP1, HLA-DQA1, HNMT, HOXA5,
HPGD, ICAM1, IDO1, IFI27, IFI44L, IFITM1, IGFBP4, IKZF1, IL32, IMPDH2, INHBB, ISCU, JCHAIN, KLHDC2, KRCC1, KRT14, KRT15, KRT19, KRT7, KYNU, L1TD1, LAMP3, LETMD1, LGALS1, LGALS4,
LMO3, LSM5, MAOA, MARCKS, MARCO, MDFIC, MET, MFGE8, MGLL, MGP, MLPH, MMP7, MPDZ, MS4A12, MUC2, MX2, MYH11, NAV2, NBPF10, NCK1, NCOA2, NEBL, NEDD9, NFATC3, NFKBIA,
NKG7, NKX2-1, NPY1R, NTRK2, NUPR1, NXPE4, OAS2, OASL, ORAI3, PBX1, PCK2, PCMTD2, PDCD4, PDGFD, PDLIM1, PEG10, PEX2, PIGV, PIP, PLAAT3, PLAAT4, PLK1, PLPP2, PNRC1, POLG2,
PON3, PRELP, PSIP1, PYCARD, RAD21, RARRES1, REPIN1, RFX5, RGS10, RMND1, RPS6KA2, RRAS2, RSL1D1, S100A10, S100A14, SALL2, SCGB1A1, SCNN1B, SDCBP, SELENBP1, SELENOP, SEMA4C, SFTPA2, SFTPB, SFTPD,
SGCE, SH3BGRL, SIDT1, SLAMF7, SLC16A6, SLC38A1, SLC39A6, SRPX, ST6GALNAC2, STAP2, STOM, SWAP70, TCIM, TFF1, TFPI, TFPI2, TGFBR2, TGFBR3, TM4SF1, TMEM243, TNFRSF17, TNIP1, TPD52, TRIB3, TRIM22,
TRPS1, TSC22D3, TSPAN31, TSPAN4, TTC39A, TXNIP, UBXN7, UGT2B15, VEZF1, VPS28, VWF, WDTC1, WFDC1, WIF1, XBP1, ZHX2, ZNF217, ZNF277, ZNF589

Down-regulated or lower (245):
ABCC4, ACOT7, ACTN1, ADAM12, AGT, AHSA1, AHSP, ALDH1A3, AREL1, ARPC5L, ATF3, ATP6V0B, ATP6V1D, BAG2, BAG3, BEX3, C5AR1, CA2, CALD1, CBR3, CCNE1, CCNE2, CDC25A, CDC6, CDH11,
CDK2AP1, CDK9, CENPU, CHAC1, CHORDC1, CHST11, CIAPIN1, CILP, CLDN10, CLEC11A, CLGN, CNN3, COL11A1, COL4A5, COL5A1, COL5A2, COL6A1, COL6A2, COQ10B, CRISP3, CSRP1, CSRP2, CSTA, CTNNAL1, CTSG,
CXCL8, CYCS, DDX21, DEFA4, DGKZ, DHCR7, DNAJA1, DNAJA3, DNAJB1, DNAJC9, DONSON, DTL, DUSP2, DUSP3, EBP, EIF5A, ELANE, EMILIN1, ENAH, ENC1, ENPEP, EPHA4, EREG, ERO1A, F3,
FABP6, FADS1, FAM111A, FAP, FASTKD5, FCN1, FEN1, FGFR3, FOSL1, G0S2, GAL, GALNT3, GATM, GCH1, GINS1, GINS2, GLIPR1, GNA11, GOLIM4, GOLM1, GPR20, GREM1, GSR, GUCY1A1, HBD,
HBEGF, HBS1L, HMGCS1, HNRNPL, HPRT1, HSDL2, HSPA1A, HSPA6, HSPA8, HSPD1, HSPH1, IDH2, IDI1, IL1RN, JMJD6, KCNE4, KCNK3, KLF2, KLK10, KLK11, KLK6, KLK8, KRT6A, LCN2, LEF1,
LGALS2, LMNB1, LMO2, LMO4, LOXL2, LTBP1, LTF, LYPD1, MAGEA1, MAGEA12, MAGEA3, MAGEA6, MAGEB2, MCM10, MEIS1, MEIS2, MFAP3L, MFSD12, MICAL2, MLLT11, MMP9, MNDA, MS4A3, MSMO1, MTCL1,
MUC16, MYBL2, NACC2, NKX3-1, NLRP2, NPY, NQO2, NR4A1, NR4A2, NRGN, NXF1, OAT, P4HA1, PANX1, PDLIM3, PDLIM5, PDP1, PEA15, PFKFB3, PFKM, PFKP, PI3, PITX1, PKM, PLAUR,
PLK2, PLOD2, PLSCR3, PNP, POP1, PPBP, PPIF, PPM1H, PPP1R15A, PPP2R3C, PRKAR2B, PTS, PXDN, RAB5IF, RBP1, RGS2, RGS4, RNASE2, RPN1, RRM2, RRP12, RRS1, S100A12, S100A8, S100A9,
SAFB2, SC5D, SCG2, SCG5, SCML1, SERPINB2, SERPINB3, SERPINE2, SERPINH1, SLBP, SLC1A3, SLC2A5, SLC31A1, SLIRP, SMCO4, SPARCL1, SPOCK1, SPRR3, SPRY4, SQLE, SSR3, SST, SSX2IP, STT3A, TCEAL9,
TFRC, TGFBI, THBS1, TIMM8B, TNC, TRIB2, TSC22D2, TUBB2A, TUBG1, TYMS, TYRP1, UBAC1, VCAN, VCL, VTN, WT1, YKT6, YRDC, ZNF331, ZWINT
